# AD-26-SL71_1uM

Organism: Homo sapiens
Source: Harmonizome dataset NIBR DRUG-seq U2OS MoA Box Gene Expression Profiles
Set type: drug perturbation
Association: gene-drug perturbation associations by differential expression of gene following drug perturbation
Measurement: gene expression by RNA-seq

Dose=1uM, 6-(2,2-Diphenylethylamino)-9-[(2r,3r,4s,5s)-5-(Ethylcarbamoyl)-3,4-Dihydroxy-Oxolan-2-Yl]-N-[2-[(1-Pyridin-2-Ylpiperidin-4-Yl)carbamoylamino]ethyl]purine-2-Carboxamide, Adenosine A2A Agonists targeting ADORA2A (Novartis, 9833519)

Increased expression (1):
NPY1R

Link: https://pubchem.ncbi.nlm.nih.gov/compound/9833519
